BRD-A19633847_PERHEXILINE MALEATE_NCIH596_6.0_h_10.0_um
Homo sapiens, Harmonizome dataset LINCS L1000 CMAP Signatures of Differentially Expressed Genes for Small Molecules

Set type: small molecule perturbation
Association: gene-small molecule associations by differential expression of gene following small molecule perturbation
Measurement: gene expression by L1000 assay

Increased expression (107):
1060P11.3, AARS1, ACKR3, ADAMTS1, AQP3, ARHGAP29, ARHGEF2, ATF3, ATP2B1, BNIP3L, CA2, CCL18, CD163, CD55, CFD, CLIC4, CTH, CXCL2, CXCL8, CXCR4, CYP51A1, DDIT3, DDIT4, DNAJB9, DNAJC6,
DUSP4, DUSP5, EDEM1, EFNB2, EIF2AK3, ENPEP, EREG, FADS1, FADS2, FDFT1, FGF13, FOLR1, FOSB, GADD45A, GFPT1, GOLGA4, GUSBP3, H1-0, HERPUD1, HMGCR, HMGCS1, HMOX1, HSD17B7, HSPA13, IDI1,
IER3, IL1R1, INSIG1, IRF8, JUN, KDM3A, KLF4, KLHL24, LDLR, LMO4, MAFF, MAN1A1, MAP1LC3B, MAP7, MCAM, MGLL, MSMO1, NAMPT, NFIL3, NPIPB3, NR4A2, NRP1, PCK1, PDCD4, PER1,
PLAGL1, PLK2, PLPP3, PPP1R15A, PRSS2, PRSS3, RARRES1, SCD, SERPINB2, SH3BP5, SKAP2, SLC12A2, SLC19A2, SLC2A6, SLC39A8, SMPDL3A, TFPI, TGFBI, TIPARP, TMEM100, TMEM45A, TRAK2, TRIB3, TSC22D2, TSC22D3,
TTC28, VEGFA, WIPI1, XBP1, ZNF165, ZNF451, ZNF91

Decreased expression (48):
AKR1C3 ALOX5 APOBEC3A BAD CHI3L1 COL11A1 COL3A1 COL8A2 COMP CX3CR1 DPYSL3 EIF2AK2 FABP4 FERMT1 GAD1 GJA1 GPC1 GREM1 HSPA1A ID1 IFIT1 INA KRT19 LMNB1 MTCL1
MX2 NDRG3 NENF NQO1 ORM1 PDGFRA PLEKHJ1 RGS2 RPL37A RPS6KA1 SERPINF1 SLC5A6 SORD SOX4 SPINK1 SULF1 TLR4 TM4SF1 TMC5 TRAPPC3 VCAN YWHAE ZBTB18
